CRCGN015_MCF10A.WT.HP_24H:M24
Homo sapiens, Harmonizome dataset Carcinogenome Chemical Perturbation Carcinogenicity Signatures

4-nitropyrene 11.33 um perturbation at 24 h in MCF10A.WT.HP (Carcinogenome)

Set type: small molecule perturbation
Association: gene-small molecule perturbation associations by differential expression of gene following small molecule perturbation
Measurement: gene expression by L1000 assay

Increased expression (60):
- CDPF1 (cysteine rich DPF motif domain containing 1)
- WIF1 (Wnt inhibitory factor 1)
- RGS2 (regulator of G protein signaling 2)
- DDB2 (damage specific DNA binding protein 2)
- INPP1 (inositol polyphosphate-1-phosphatase)
- SESN1 (sestrin 1)
- GRN (granulin precursor)
- GSTZ1 (glutathione S-transferase zeta 1)
- KCTD5 (potassium channel tetramerization domain containing 5)
- FDXR (ferredoxin reductase)
- LYN (LYN proto-oncogene, Src family tyrosine kinase)
- MAMLD1 (mastermind like domain containing 1)
- LRP10 (LDL receptor related protein 10)
- TXNL4B (thioredoxin like 4B)
- MICALL1 (MICAL like 1)
- SKIC2 (SKI2 subunit of superkiller complex)
- TRIAP1 (TP53 regulated inhibitor of apoptosis 1)
- DNAJB2 (DnaJ heat shock protein family (Hsp40) member B2)
- CCP110 (centriolar coiled-coil protein 110)
- SNAP25 (synaptosome associated protein 25)
- INTS3 (integrator complex subunit 3)
- DUSP14 (dual specificity phosphatase 14)
- AEN (apoptosis enhancing nuclease)
- RPS27L (ribosomal protein S27 like)
- BAX (BCL2 associated X, apoptosis regulator)
- PHKA1 (phosphorylase kinase regulatory subunit alpha 1)
- POLD4 (DNA polymerase delta 4, accessory subunit)
- FHL2 (four and a half LIM domains 2)
- RALGDS (ral guanine nucleotide dissociation stimulator)
- IGHMBP2 (immunoglobulin mu DNA binding protein 2)
- NISCH (nischarin)
- MINDY1 (MINDY lysine 48 deubiquitinase 1)
- FIS1 (fission, mitochondrial 1)
- ZNF783 (zinc finger protein 783)
- TWF2 (twinfilin actin binding protein 2)
- TNFSF9 (TNF superfamily member 9)
- DYRK3 (dual specificity tyrosine phosphorylation regulated kinase 3)
- TCFL5 (transcription factor like 5)
- TIGAR (TP53 induced glycolysis regulatory phosphatase)
- LOC128125822 (uncharacterized LOC128125822)
- TCEA2 (transcription elongation factor A2)
- MLLT11 (MLLT11 transcription factor 7 cofactor)
- RABGGTA (Rab geranylgeranyltransferase subunit alpha)
- ZMAT3 (zinc finger matrin-type 3)
- LCAT (lecithin-cholesterol acyltransferase)
- WRAP73 (WD repeat containing, antisense to TP73)
- ABCF3 (ATP binding cassette subfamily F member 3)
- ST6GALNAC2 (ST6 N-acetylgalactosaminide alpha-2,6-sialyltransferase 2)
- PLK2 (polo like kinase 2)
- PHLDA3 (pleckstrin homology like domain family A member 3)
- MCOLN1 (mucolipin TRP cation channel 1)
- FAT1 (FAT atypical cadherin 1)
- CCDC90B (coiled-coil domain containing 90B)
- GET1 (guided entry of tail-anchored proteins factor 1)
- TRIP6 (thyroid hormone receptor interactor 6)
- XPC (XPC complex subunit, DNA damage recognition and repair factor)
- TRIM22 (tripartite motif containing 22)
- HSPA4L (heat shock protein family A (Hsp70) member 4 like)
- P4HA2 (prolyl 4-hydroxylase subunit alpha 2)
- SLC25A4 (solute carrier family 25 member 4)

Decreased expression (32):
UBE2C, MSRA, VPS28, SSBP2, LBR, PSRC1, MCM3, FOXJ3, TOP2A, TM9SF2, PCOLCE2, ASPM, HSD17B11, CCNB1, ELOVL6, SMNDC1, INPP4B, ATF6, ARHGAP11A, PLK1, CDC25B, AURKA, SYNE2, KIF18A, KIF15,
WDR7, NDRG1, PLP2, CCNB2, NUSAP1, DPYD, NFIL3
